# Taf7l KO mouse GSE5510 sample 583

Organism: Mus musculus
Source: Enrichr library Gene Perturbations from GEO
Set type: genes differentially expressed after knockdown, knockout, mutation or overexpression of the named gene
Resource: http://www.ncbi.nlm.nih.gov/geo/

Up-regulated or higher (228):
Cacybp, Itgae, Ddx5, Dap3, Rnf7, Sycp2, Gapdh, Sycp3, Speer1h, Capza1, 1700010B08Rik, Rps11, Gm9790, Tomm20, Rps15a, Psma8, Ube2j1, Atp5f1b, Akr1b1, Dynlt2a3, Thoc7, Sin3b, Ubb-ps, Rps7, Depp1,
Gkap1, Rps23, Gm7444, Efhc1, 1700063H04Rik, Prm1, Rps5, Kif2b, Nup50l, 1110065P20Rik, Eif3c, Cnbp, 1700016P04Rik, Setx, Clu, Hormad1, Ankrd13a, Pdha2, Tcp1, Ropn1l, Capstert, Morf4l1-ps1, Znf41-ps, Rpl10a, Ddx39a,
0610009L18Rik, Rps6-ps4, Ctsl, Defb19, Chaserr, Atp5pb, Tcfl5, Gm13430, Eef1b2, LOC100048552, Chchd2, Ndufa2, Pebp1, Gm5805, Cst12, E2f5, Ran, Syce2, GM19420, Hnrnph1, 4933406F09Rik, Matr3, Tuba1b, Zc3h14, Trappc2l,
Gstm2, Ptgds, Mael, Cst9, Gm12481, Akr1a1, Oaz1, Aard, Hacd1, Taf9-ps, Tsc22d1, Eif4g2, Rpl6, Trim37, Hspa8, Iqcf3, Ino80, Nup205, Taf9, Cmtm2b, Zfp960, LOC100503721, Gm8203, Cst3, Lyar,
Hnrnpk, Eif5a, Rpl22, Rpl14-ps1, Smc4, 1700110I01Rik, Tcp10a, Atp6v0c, Rpgrip1, Pkm, Morf4l1, Lcn2, Rps8, Gsto2, Rpl23a, Rpl34, Akap12, Rpl27a, Tex30, Serinc3, Klk1b26, Mzt2, Rpl8, Rpl23, Rps12,
Fbp1, Rps25, Nmnat3, Odc1, Cox7a2, Ppp3r2, Prdx1, Aldh1a1, Jkampl, Svip, Sf1, Slc25a31, Atp1b3, Hmgb2, Mrfap1, Hmgn2-ps1, Jak3, Cmtm2a, Hnrnpa3, Nxf3, H2az1, Rpl26, Larp7, Gm3150, Rpl11,
Ddx4, Cyp17a1, 4930449C09Rik, Anp32b, Rps13, Dazl, Nlrp14, Rpl13a, Tex101, Ywhaq, Clec2m, Rps2, Ppp1cc, Actb, H3f5, Rpl4, Cimip2a, Calm2, Pcbp2, Hsp90b1, Oaz3, Rpl18a, 1700029F12Rik, Nasp, 1700006A11Rik,
Uqcrc2, Rps3a1, Spmip6, 2010109A12Rik, 1700008F19Rik, Tcp10b, Rpl7a, Adam3, Gm16409, Rpl13, Gm14226, Grsf1, Cct4, Rpl37rt, Lypd4, Rpl15, Dnajb3, Ybx3, Serpinb6a, Cdkn1c, Gm10335, Gm4076, Sumo2, Vdac2, Gps1,
Cox4i1, Rpl10, Fen1, Ybx1, Ppia, Spata4, Cct3, Erh, Rps16-ps2, Eef1a1, Gm16374, Cct2, Tpt1, Rplp0, Fhl4, Rangrf, Rsph1, H2ac23, Cct5, Actg1, Rpl9, Tex10, Asns, Rps27a, Med18,
Anapc13, Nme2, Ldhc

Down-regulated or lower (372):
Ms4a19, Gm10375, Lrrc46, 4930578I06Rik, 1700003E24Rik, Rimbp3, Ngly1, Morn2, Capza3, Drc2, Slco6d1, 4921539E11Rik, Gm19723, Bspry, Drap1, 1700022A21Rik, Klf4, Sir2l1, Lrwd1, Fhad1, Tmsb15a, Ndufb10, Tgif2lx1, 1700030J22Rik, Rpl36,
Tnp2, Capza1b, Galntl5, Ttc6, Dynlrb2, Lkaaear1, Cabs1, Spaca9, Pgk2, Chn2, D1Pas1, Grk4, Actl9, Tex22, 1700011L22Rik, Ccer1, Rnf139, Spata24, Ubqlnl, Pcna, 1700012A03Rik, Tulp2, Ube2s, Cimip1, Tmsb10,
Tsks, Odad4, Sofu1, Trp53tg5, Myl10, Dynlt2b, Arc, Rpl22l1, Tmem267, 1700052I22Rik, Proca1, Stard10, Ankrd42, Glrx2, Zbbx, Marchf11, Rpl17-ps10, Cks2, Ddi1, 1700029H14Rik, Lsm2, Mrpl39, 1700016H13Rik, Satl1, Rps18-ps6,
LOC102638080, Cox6b2, Ubr7, Trappc2b, 2900092C05Rik, Cimip6, Shcbp1, Pabir3, Cylc1, Agbl5, Txndc2, Spatc1, Catsperz, Lrrc57, Hspa1l, Gm2897, 1700012B09Rik, Phospho2, Dyrk3, BC100451, Nop10, Gm6788, Smim8, Ccdc54, Tspan6,
Rps27l, Tssk1, Nme5, Dctn2, Psmc3ip, Pbp2, 0710001D07Rik, H2ap, Spata33, Gm20621, Tekt1, Chmp2a, Edf1, Cfap45, Gpr160, Micos13, Marchf10, 1700018L02Rik, Erp29, Ift74, Crisp1, Ipo4, Gm20777, Kiz, Ttc39d,
Spmap2, Spata19, Gm5617, Fabp9, Garin4, Coxfa4l3, Map1lc3a, H2al1e, Misfa, Cep57, P3r3urf, Spmip10, Gm10268, Cep72, Gm21283, Cby2, Morc2b, Pkib, Tcp11, Dmrtb1, Lrrc34, Stpg4, Actrt2, Tbrg1, Gykl1,
Cops9, Dnajc15, Lrrc27, Dpy30, 1700019A02Rik, Lrriq4, 1700019M22Rik, Spem1, Ubl7, Syce1, AK010878, Calm1, Gtsf1, Iscu, Hmox2, Pabpc6, Efcab3, Aldoart2, Spmip4, Gm4787, Mcts2, Prss55, Tssk6, Ccdc136, Taf7l2,
Hsbp1, Gm14632, Iqcf5, Mlf1, Aif1, Frey1, Lrrc18, Dnajb1, Clpb, Ggnbp1, Ccna1, Mnmip1, Lrriq3, Cypt3, Iqcm, Gm12191, Elof1, Gdpd1, Cfap126, Lyzl6, Ankef1, Dpep3, Arl4a, Armc12, Kcnmb4os1,
Haspin, Gm12508, Muc17, Dnajc5b, Rps27rt, Pabpc1, 1700034E13Rik, Gm3373, Irgc, Adam32, Pttg1, Svbp, Nkapl, Gm20747, Ctag2, Cklf, Ccdc39, Cenpv, Tsacc, Rnaseh2a, Hsbp1l1, Prm2, Snrpd2, Liat1, Prm3,
Atp8b3, Acr, Ppp1r2-ps7, Vwa3b, 1810009A15Rik, Qrich2, Ndufb4c, Gm614, Sqor, Cabyr, Izumo2, Ccdc38, H2al3, Lyzl1, Hspa2, 4933405O20Rik, Med7, BC051142, Pttg1ip2, Ddt, Hsfy2, Tekt2, Spdya, Nudt16l2, Zfp956,
Swi5, Itgb1bp1, Dbil5, Acrv1, Garin5a, Ropn1, Osbp2, Spesp1, Psma6, Scp2d1, Erich6, Znhit2, Iqub, Chl1, Efcab9, Glipr1l1, Zcchc13, H4c2, Prdx4, Cfap210, Tex48, Polr2i, 4933402J07Rik, Cetn1, Mns1,
Cypt12, Gapdhs, Pfdn1, Pgam2, 1700010D01Rik, Tesk1, Chchd6, 3110070M22Rik, Armh2, Plscr1l1, Rpl41, Erich2, Fam229a, Tssk3, Znrf4, 1700010I14Rik, Acrbp, 4932414N04Rik, Akap4, Cfap276, Cdc34, 2810408I11Rik, Hyal5, Arsa, Gm128,
Fkbpl, Hdgfl1, Dnajb2, Gm16405, Fsip1, GM3120, BC061194, 4933424G06Rik, Mea1, 4930444P10Rik, LOC100503055, Meig1, Pmfbp1, Izumo3, Znhit1, Adam26a, Tex55, BC048507, Hk1, Deup1, Tnp1, Gstt4, Cox7b2, Wfdc15a, Ddias,
Morn5, Med9os, Eid3, Gk2, Insl6, Allc, 4933411K16Rik, Pdcl2, Phkg2, Dynlt5, Txndc8, Ehd1, Ccl27b, Sertad4b, Fank1, Smcp, Fancd2os, Smkr1-ps, Cfap69, Cst13, Rnf19b, Cfap206, Spata21, Ccdc175, Cypt1,
1700129C05Rik, Nuf2, Mospd4, Pgp, Gm10638, Rbakdn, Acot7, Smco2, Cfap161, Ccdc110, Nxt1, Spaca7, Gpx4, 4930544G11Rik, Hmgb4, B9d1, Tssk2, Cfap95, Atxn7l3b, Tmem53, Zfp35, Rplp2

Study: GSE5510
